Set: CPC006 NCIH1694 6H-tg101348-11.1
Species: Homo sapiens
Database: Enrichr library LINCS L1000 Chem Pert
Set type: genes differentially expressed after treatment with a drug or compound
Resource: https://clue.io/

Up-regulated or higher (88):
DNAJC6, MTMR7, NRXN2, CDK13, DHTKD1, NBR1, GADD45B, ZNHIT2, SLC25A46, NOS2, APOE, ATXN2L, BTK, PPFIA1, POU3F2, ALG12, CDC14A, APOOL, TAPBPL, SLC17A7, HTR5A, LINC00588, ARF3, CTDP1, MT1G,
INHBE, ITGB5, AIMP1, COPS7B, DPM2, FAH, CA12, TRIM13, NR0B2, PTPN21, ATP2B1, FXYD5, APPBP2, CNIH1, CHMP6, CLN8, MTF2, PPFIBP2, NOP10, CALD1, ZNF821, DPT, PCMT1, HSPA13, DUSP6,
AGO2, ZNF783, RAB3GAP2, PNP, USP1, IL22RA1, MAP2K2, DYRK2, CCND2, ANGEL2, CDC16, TNFRSF4, PPIA, C1orf54, ARHGAP28, CD4, RADX, NCR3, AIPL1, ANO10, DPYSL3, DGCR6L, UBR7, MOCS2, FAM234B,
RASGRF1, COPS8, GRIK5, MEIS3P1, ATAD2, CRISP1, CNTNAP2, IFT122, ADA, BFSP2, BCL7C, EI24, ABI2

Down-regulated or lower (66):
- DCTN5 (dynactin subunit 5)
- BAHD1 (bromo adjacent homology domain containing 1)
- PTPN13 (protein tyrosine phosphatase non-receptor type 13)
- ARHGAP15 (Rho GTPase activating protein 15)
- GATA3 (GATA binding protein 3)
- NPR2 (natriuretic peptide receptor 2)
- AICDA (activation induced cytidine deaminase)
- CDHR1 (cadherin related family member 1)
- COPB2 (coat protein complex I subunit beta 2)
- DENR (density regulated re-initiation and release factor)
- DNAJC4 (DnaJ heat shock protein family (Hsp40) member C4)
- EP300 (EP300 lysine acetyltransferase)
- FLNA (filamin A)
- ESR1 (estrogen receptor 1)
- ARHGAP33 (Rho GTPase activating protein 33)
- ATP6V0E1 (ATPase H+ transporting V0 subunit e1)
- BCAM (basal cell adhesion molecule (Lutheran blood group))
- AMZ2 (archaelysin family metallopeptidase 2)
- PKP1 (plakophilin 1)
- SLC22A1 (solute carrier family 22 member 1)
- ERLIN1 (ER lipid raft associated 1)
- DMAC2L (distal membrane arm assembly component 2 like)
- IL1R1 (interleukin 1 receptor type 1)
- HNRNPH2 (heterogeneous nuclear ribonucleoprotein H2)
- TP53BP1 (tumor protein p53 binding protein 1)
- FOXG1 (forkhead box G1)
- ANKRD49 (ankyrin repeat domain 49)
- DHRS2 (dehydrogenase/reductase 2)
- CTBS (chitobiase)
- HBB (hemoglobin subunit beta)
- MAPKBP1 (mitogen-activated protein kinase binding protein 1)
- TRPV6 (transient receptor potential cation channel subfamily V member 6)
- ATP6V0C (ATPase H+ transporting V0 subunit c)
- PLXNA1 (plexin A1)
- CLN3 (CLN3 lysosomal/endosomal transmembrane protein, battenin)
- CELF2 (CUGBP Elav-like family member 2)
- ALX3 (ALX homeobox 3)
- NR3C1 (nuclear receptor subfamily 3 group C member 1)
- ADGRB1 (adhesion G protein-coupled receptor B1)
- ABHD5 (abhydrolase domain containing 5, lysophosphatidic acid acyltransferase)
- APOOL (apolipoprotein O like)
- SSTR3 (somatostatin receptor 3)
- ATP2A3 (ATPase sarcoplasmic/endoplasmic reticulum Ca2+ transporting 3)
- AAK1 (AP2 associated kinase 1)
- MRM2 (mitochondrial rRNA methyltransferase 2)
- HTATSF1 (HIV-1 Tat specific factor 1)
- NRTN (neurturin)
- RPAP1 (RNA polymerase II associated protein 1)
- SNHG20 (small nucleolar RNA host gene 20)
- ITGA2 (integrin subunit alpha 2)
- ADAM17 (ADAM metallopeptidase domain 17)
- NRSN2 (neurensin 2)
- FLT1 (fms related receptor tyrosine kinase 1)
- CRB1 (crumbs cell polarity complex component 1)
- ANKRD12 (ankyrin repeat domain 12)
- ZMYM2 (zinc finger MYM-type containing 2)
- BABAM2 (BRISC and BRCA1 A complex member 2)
- AKR1C1 (aldo-keto reductase family 1 member C1)
- CD81 (CD81 molecule)
- DNAH3 (dynein axonemal heavy chain 3)
- ADCY2 (adenylate cyclase 2)
- LOC1720
- DTX3 (deltex E3 ubiquitin ligase 3)
- MIF (macrophage migration inhibitory factor)
- LDLRAP1 (low density lipoprotein receptor adaptor protein 1)
- CASKIN2 (CASK interacting protein 2)
